Organism: Homo sapiens
Source: Harmonizome dataset LINCS L1000 CMAP CRISPR Knockout Consensus Signatures
Set type: gene perturbation
Association: gene-gene associations by differential expression of gene A following perturbation of gene B
Measurement: gene expression by L1000 assay

Increased expression (250):
DNAJA3 TIMM22 AKR7A2 SERPINE2 CAMK2N1 GJA1 EIF5A C1S SELENOP TRIB2 TM9SF3 PSMB9 CXCL12 AKR7A3 VCAM1 CNOT4 CXCL9 S100A8 CHN2 ALDH1A1 CDC20 PLOD2 TBC1D9 FZD6 FGL2
ZDHHC6 CPVL C3 AKR1C3 IL1R1 HMGB2 ITGA6 HHEX EPHB2 CNTN1 SNAI2 C1R DCN PLA2G2A ELOVL5 SEMA3C SOX9 SFRP4 MARCKS IL6ST MYOF SRGN TIMM9 PITX1 ZWINT
GBP1 C1QA EVI2A LYZ TGFBI HCP5 CLCN3 TFPI CHST15 CXCL13 MYRF TNS3 AK4 FSTL1 FBN1 RTN1 PRC1 ADAMDEC1 NHS HNRNPL ID1 CLGN NUSAP1 CASP2 IRF1
NBL1 RHOBTB3 SPON2 MYB MS4A6A ARHGAP32 NAV3 S100A9 CFB CFI CDK14 NDFIP1 BMI1 CKS2 RC3H2 TGM2 CLEC2B CALD1 FLRT2 SPARCL1 CXCL10 PTGER4 LHFPL6 AMIGO2 PCLAF
C1QB MORC4 HNMT FAM3C LCN2 LST1 TSPAN7 SCARB2 LGALS13 REXO2 IDO1 IFI16 NKX3-1 EHF SERPINA5 NCAPG2 SCN3A PTCH1 BTN3A3 PLXNC1 LXN GLUD1 CASP10 SLC22A5 GIMAP5
CPS1 TDO2 ZBTB38 KLK8 GZMA AKR1B10 CSGALNACT1 LRIG1 AKR1C1 IL18 NELL1 PSMB8 GARS1 GREB1 EPHX2 PRKAR2B IKZF1 TMT1A NR2F2 MRPS16 PLAAT4 KLK10 CDKN3 DUSP1 OSBPL10
NEAT1 DAB2 COL3A1 SLC2A10 GPRASP1 TBC1D4 PLEKHF2 DCBLD2 AKR1C2 P2RY13 MBOAT2 RARRES1 ID3 LOXL2 EFNB2 CAV1 CLIC2 RPS5 LOX SPON1 PDGFRA CD34 OSMR ASPH GYPC
LARS2 MGST2 ADAM9 H2AX AP2B1 TATDN2 HOXB13 FHIT AKAP12 SRPX GLUD2 SLC25A11 CNN3 KAZN MAN2A1 LTF ATP6V0E2 LUM SLC1A3 F13A1 GNG10 CEPT1 C2 DSE GFPT2
TMSB15A CCL19 TNFSF4 ABCA1 EPCAM MGAT2 EHBP1L1 ALDH4A1 ATP10D DUT TRMT5 COL5A1 CASP8 GPX1 FYB1 SH3GLB2 ALDH1A3 UBE2S DNASE1L3 MRPL12 TCFL5 PUF60 PBK CILP STK39
TSPAN13 CIAO3 IGFBP5 SDC1 SERPINB9 TNFSF10 SHTN1 GOLM1 ZNF91 CEP55 LY96 EVL COL6A2 CCNB1 EPYC NAB1 VEGFC KRT8 NMU PLXDC1 COMMD3 BIK VWA5A IL17RC HSPA8

Decreased expression (250):
GAPDH, NFATC3, RBM34, DNMT3A, PELI1, CD9, ISG15, TUBB2B, SIRT3, SCGB2A2, SNX11, GPX7, WIPI1, CXCL5, WIF1, E2F2, AOPEP, SH3BGRL3, STC2, TCIM, AQP3, SFTPB, CXCL14, CCL4, SPINK1,
IL1B, LEFTY1, NKX2-1, KRT15, CEACAM6, HOPX, VIM, NTRK2, CRYAB, RGS5, HOXC10, LRRN3, PAK1, BEX1, PLIN2, UCHL1, SLC1A1, NELL2, EDNRB, MKNK2, HIP1, CCND2, KRT14, SLC7A5, POLG2,
CYP4B1, HOXC6, CTH, MX1, RFTN1, MMP7, CD40, RSF1, POLR2D, SPINK5, KCNJ16, FHL1, ISYNA1, AKIRIN1, FGB, MT1X, HSPB8, QPCT, PLCB1, SLCO4C1, PIK3C2B, EHD3, ATF3, CYP1A1, UPP1,
PLCB4, TACC2, GP1BB, ITM2C, AGTPBP1, SF3A2, RET, MAP1S, MT1F, MT1M, AUTS2, S100A11, GATAD2A, CHMP2A, CRK, NPEPL1, NAV2, ABCA3, LY6D, RNF128, ABCC3, GNA14, FOXG1, PHLDA1, OXTR,
POSTN, TENT5A, TFF1, CEACAM7, HAL, GPX4, FBLN2, PPFIBP2, NTS, FAR2, ZNF195, PUDP, KDM6A, CCL22, TESC, GAB2, KCMF1, RETREG1, ATF4, GAD1, SLC2A3, NOTCH3, RPRD2, VASP, HK2,
TNS1, GABARAPL1, TIMP1, BCAS1, CRABP2, KCNK5, WDR45, PCOLCE2, GAL, C4BPA, HAUS6, TPM2, MYO6, TYRP1, FBP1, TNFAIP6, VGF, ASNS, CIT, HGF, IL33R, CEACAM5, SPRR2B, RAD51AP1, PPP1R9A,
CPB1, SYT1, ELAVL3, PER1, CDK5RAP3, SLC2A6, ZNF205, ATP8B1, ACSL1, CPA3, SPRY2, UNC13A, EMP1, KDM5A, RRAS2, CTAG2, EIF4E2, SF3B4, RAPGEF5, LAMC2, CAVIN3, CTSE, RBM17, SOX10, PBX3,
APOLD1, LCP1, CBS, ARMCX2, PCP4, SPRR1B, LAMB3, SLIT1, SYNGR3, CARMIL1, SLAMF1, COX7A1, FEZ1, FOXE1, BAG3, TMEM63A, ASS1, SLC34A2, DNA2, FAM131A, CTNND1, GUSBP3, KRT16, TRIM2, RGCC,
STX3, CHD1L, NTHL1, SGK1, FABP3, ARL4A, ACE2, SEC24D, HTATIP2, SHB, GRIA2, KIF1C, SOX12, IL1RN, GEM, DSPP, TP63, KRT20, MARK1, MYBPC1, PRSS3, ANKRD11, SWAP70, MAZ, SLC19A2,
CLNS1A, CACNA2D2, CHAC1, PPM1B, DMAC2L, ZNF22, NCOR2, ADAM8, LZTS3, IRX5, MAGEC1, PAPSS2, CBX1, TASL, TTC39A, ETV5, STK26, RHBDF1, CHEK2, ACTA1, TMCC2, NIP7, BMP2, KMT2B, PRR16

Gene set: TNFRSF6B
tumor necrosis factor receptor superfamily, member 6b, decoy. This gene belongs to the tumor necrosis factor receptor superfamily. The encoded protein is postulated to play a regulatory role in suppressing FasL- and LIGHT-mediated cell death. It acts as a decoy receptor that competes with death receptors for ligand binding. Over-expression of this gene has been noted in gastrointestinal tract tumors. Read-through transcription into this gene from the neighboring upstream gene, which encodes regulator of telomere elongation helicase 1 (RTEL1), generates a non-coding transcript. [provided by RefSeq, Feb 2011] (NCBI Entrez Gene Database, 8771)
Link: https://ncbi.nlm.nih.gov/gene/8771
